MXI1 (DataSet_02_173)
Homo sapiens, KnockTF

Method: differential expression after knockdown or knockout of a transcription factor or cofactor; direction is not given

Most changed genes, in the source's order (500):
ZFP91-CNTF, THBS4, LRFN5, GNGT1, NPFF, ZSCAN5B, CHRDL2, PCDHGC3, CP, KRT1, CRISPLD1, DAB2IP, HOXC11, NPNT, LIMCH1, OR2T8, NHERF4, SCARNA16, HEY2, LOC100240735, CRHR1, DBIL5P2, CORIN, LINC02393, DCDC2,
IL12RB1, LAMC3, DND1, NTS, COL17A1, PTPRK, APCDD1L, PYY, FRY, MMP2, ANO1, CTRB2, ODAPH, CADPS, MYH6, SERPINB2, CD274, COL22A1, PSORS1C2, GABRB1, TMPRSS6, S100A2, SRPX2, LDB2, SEC16B,
FHOD3, ME3, HAVCR2, SLAMF8, NTN3, SPATA8, NBEA, CMTM2, SAG, OR4F21, CHI3L2, MYRIP, SDK1, SAMD3, NOXO1, RBP1, C10orf90, CSMD3, PLD4, LINC02908, PCSK2, IGFBP3, ZNF488, HGD, TMC2,
IFIT5, FAT3, KCNV2, C11orf16, EPS8L3, YWHAH-AS1, CYS1, CFAP299, ESPNL, SOX13, RGR, SELL, CRIP1, UGT1A10, ANXA8, PDE6C, NMNAT2, COLEC12, SYCE1, PROP1, NLRP9, ALPK2, GALNT13, CNTN4, GJA1,
CFAP276, CLIP4, MT1H, RFX4, GALNT3, AQP7, CDHR3, TG, HABP2, FBXW12, SLC9A9, CYP4F3, SIRPB2, PCDHA2, ARHGEF33, USP50, PRKCG, RPPH1, MYO3A, TNFRSF11A, DOCK5, EVPL, MFAP2, MYO1H, OR6V1,
KLK14, ZC3H12D, PON3, GBP1, PPP1R14D, KCNMB4, LY6G6F, FGF18, SERPINA1, PSG4, PSORS1C1, PADI4, EFCAB5, LY75, EPB41L3, ST8SIA5, C9, APOA1, GRIA2, C4BPB, MARVELD3, DMRTC2, CNDP1, DPYSL5, C3orf49,
TBX20, CLEC3A, VXN, F2, CCBE1, CNTN2, OVCH1, ZBTB32, EGFR, TGFA, AFAP1L2, PCSK1, BMP7, BEST4, FOLR2, NIPAL4, IGSF22, SLC17A8, ATP2C2, PDE1C, PRAP1, MAGEA5P, CCDC27, HES7, FABP5P3,
DDAH1, IYD, CGN, CLLU1-AS1, DPYD, TMIGD2, PRR25, ACSM5, CDH22, KLK7, PRSS55, ARC, DSG1, MLPH, HLF, CTSE, GRP, ADARB2, CHGA, RAX, MDFI, CDHR4, CCL3L3, ITGA6, TRPV5,
ATP6V1G3, DDI2, IBSP, CAMK2A, ANXA13, TSPAN11, LRRC31, GRM4, MSI1, CH25H, CNTN5, GRIA4, CLEC7A, SNTG2, PTCHD3, FFAR3, LINC02872, LOC283038, KRTAP5-9, ADCY2, IL17C, CALB2, ARMCX4, TAS2R40, PTX4,
MSH4, MGLL, RUNX1T1, TLL2, TCL1A, EFNB3, XPNPEP2, BICC1, ANKRD30A, LCN12, TREML4, NCAN, ANKRD53, A1CF, PTPRE, H2AC4, ESR1, MATN2, H2AC20, TRPM3, GSDMC, ALDH3A2, ARMH1, DNAI1, SERPINF2,
CHST15, EDA2R, SGMS2, ALX1, EPS8, SCAMP5, FOLR3, CRTAC1, CALCB, STON1-GTF2A1L, AFM, MMP13, RBM46, NID2, SLC25A2, SLC1A7, DNAJC5G, SLC39A2, ATP5MGL, LPAR6, EML6, SYN2, KCNJ10, GJB5, NECTIN4,
PLA2G4C, AMBP, PDE6A, CYP17A1, SLC6A12, DISP3, DLGAP3, MARCO, UGT1A6, ABCC3, TBC1D16, ADAMTS17, NINL, SLC38A8, PAPPA2, SLC22A1, FGR, CYP3A43, UPB1, GLI3, SLC1A1, WWC1, NT5C1A, SPTBN5, ANKRD1,
GNA14, XDH, IHH, CAGE1, KLKB1, TM4SF1, TTLL6, ZIC4, DOK7, MRGPRX2, SBSN, DTHD1, SLCO6A1, CTAGE4, UGT1A9, MAMLD1, VSIG2, RAB9B, ABCG5, FZD6, TTC16, HTR3C, SRL, PCDHGA11, NPC1L1,
LRRN4, FOXJ1, KIAA0319, SFRP2, FUT6, CDA, CIMIP2C, DNAJB8, ANO2, EML1, PURG, FAM9C, ZNF470, SGCE, LOC100268168, KRT27, DUOXA1, MTTP, TPD52, HBB, RFPL1, CTLA4, CES4A, LRRC43, HOXC5,
CYP2J2, NKX3-1, TMEM229B, ST6GALNAC3, NHSL1, LINC03124, RHEX, TUBA4B, PDK4, NOX1, FNDC8, ZMYND15, MYOF, ACTC1, NAALADL2, LGALS4, CHRNE, ALOXE3, SLC16A8, RASL10A, TPO, SH3BP4, CYP2A7, SCNN1A, GRIN1,
CXorf58, SMAD1, STAB2, GPR19, FHIP1A, CD5L, BARHL1, NXNL2, ARSI, TTLL9, OLFML1, KLRK1, ZNF415, ACTL9, CC2D2B, LOC339807, TRIM6-TRIM34, VENTXP1, RPH3A, IL17RD, MN1, H2AC21, LY6G6C, ASIP, LINC02145,
PGM5, FBLIM1, SNRPN, FNTB, MRO, DPYS, CAPN8, ABCC6P1, ESYT3, PSD3, PPP4R4, BTNL8, WFDC2, SIGLEC11, ADAM18, BGN, PAX5, UGT2B15, BTNL2, PCDHGA12, TFF1, DLGAP2, SLC6A4, SNORA40, NPW,
LAMA4, VSNL1, BEST2, MB, KLK4, RDH12, CALR3, CDC42EP5, STMN4, LHFPL5, LOC442497, LHB, IRF5, MFSD2A, ENPP1, MGAM, GPX1, DGKG, TWIST1, SLIRP-OT1, HSD17B7P2, GCNT3, INMT-MINDY4, MAGEA10, SLC4A4,
LRRTM2, PRSS36, OGN, LOC730102, GATA3, PHOX2A, MIP, YBX2, NECAB2, RASD1, SCUBE2, PVRIG, TSPAN8, CFAP144, PDE6G, BEST3, HMGA2, ZNF483, CD7, GALR3, SKAP1, ANKRD44, LTC4S, DNAAF8, MAGED4B,
DCN, AIFM3, KLHDC1, FSD1, TSPAN1, ST3GAL6, SMC1B, EPDR1, PGC, HCK, GPR143, GAPDHS, PTPRZ1, IMPG1, HCRTR1, LAX1, RAB17, IL2RA, HRH4, SLCO1B1, CYP27A1, ADAMTS7, GCM1, FNDC7, XCL1
